CPC016 A549 6H-ftt-10.0
Homo sapiens, Enrichr library LINCS L1000 Chem Pert

Set type: genes differentially expressed after treatment with a drug or compound
Resource: https://clue.io/

Up-regulated or higher (118):
- ABI2 (abl interactor 2)
- ACD (ACD shelterin complex subunit and telomerase recruitment factor)
- ACTB (actin beta)
- APOOL (apolipoprotein O like)
- ARID4B (AT-rich interaction domain 4B)
- ATP2A3 (ATPase sarcoplasmic/endoplasmic reticulum Ca2+ transporting 3)
- ATP6V0A1 (ATPase H+ transporting V0 subunit a1)
- BCAR3 (BCAR3 adaptor protein, NSP family member)
- BRD3OS (BRD3 opposite strand)
- BTF3P11 (basic transcription factor 3 pseudogene 11)
- CA3 (carbonic anhydrase 3)
- CAP2 (cyclase associated actin cytoskeleton regulatory protein 2)
- CCL2 (C-C motif chemokine ligand 2)
- CCND2 (cyclin D2)
- CDC14A (cell division cycle 14A)
- CDH3 (cadherin 3)
- CEP72 (centrosomal protein 72)
- CEP76 (centrosomal protein 76)
- CNPY3 (canopy FGF signaling regulator 3)
- CPD (carboxypeptidase D)
- CSNK1A1 (casein kinase 1 alpha 1)
- CYP2W1 (cytochrome P450 family 2 subfamily W member 1)
- CYP51A1 (cytochrome P450 family 51 subfamily A member 1)
- DBI (diazepam binding inhibitor, acyl-CoA binding protein)
- DDX28 (DEAD-box helicase 28)
- DDX4 (DEAD-box helicase 4)
- DIMT1 (DIM1 rRNA methyltransferase and ribosome maturation factor)
- DNAJC6 (DnaJ heat shock protein family (Hsp40) member C6)
- DTL (denticleless E3 ubiquitin protein ligase adapter)
- DUSP14 (dual specificity phosphatase 14)
- EDEM1 (ER degradation enhancing alpha-mannosidase like protein 1)
- ETF1 (eukaryotic translation termination factor 1)
- GABPB1 (GA binding protein transcription factor subunit beta 1)
- GGCX (gamma-glutamyl carboxylase)
- HMGA2 (high mobility group AT-hook 2)
- HNRNPA3 (heterogeneous nuclear ribonucleoprotein A3)
- HSPG2 (heparan sulfate proteoglycan 2)
- HUNK (hormonally up-regulated Neu-associated kinase)
- HUS1 (HUS1 checkpoint clamp component)
- HUWE1 (HECT, UBA and WWE domain containing E3 ubiquitin protein ligase 1)
- ID4 (inhibitor of DNA binding 4)
- IDH3B (isocitrate dehydrogenase (NAD(+)) 3 non-catalytic subunit beta)
- IFRD1 (interferon related developmental regulator 1)
- IGHMBP2 (immunoglobulin mu DNA binding protein 2)
- IL12A (interleukin 12A)
- IL22RA1 (interleukin 22 receptor subunit alpha 1)
- IMPG1 (interphotoreceptor matrix proteoglycan 1)
- INPP5B (inositol polyphosphate-5-phosphatase B)
- ITGA2B (integrin subunit alpha 2b)
- ITGB1BP1 (integrin subunit beta 1 binding protein 1)
- ITGB5 (integrin subunit beta 5)
- JAKMIP2 (janus kinase and microtubule interacting protein 2)
- JPT2 (Jupiter microtubule associated homolog 2)
- JUN (Jun proto-oncogene, AP-1 transcription factor subunit)
- KCND3 (potassium voltage-gated channel subfamily D member 3)
- KCNMA1 (potassium calcium-activated channel subfamily M alpha 1)
- KDM5B (lysine demethylase 5B)
- KIF22 (kinesin family member 22)
- KNG1 (kininogen 1)
- LHFPL6 (LHFPL tetraspan subfamily member 6)
- LMO4 (LIM domain only 4)
- LSM14A (LSM14A mRNA processing body assembly factor)
- MAGI1 (membrane associated guanylate kinase, WW and PDZ domain containing 1)
- MARS1 (methionyl-tRNA synthetase 1)
- MLEC (malectin)
- MYCBP2 (MYC binding protein 2)
- NCAPD2 (non-SMC condensin I complex subunit D2)
- NEU2 (neuraminidase 2)
- NOS2 (nitric oxide synthase 2)
- NOTCH2 (notch receptor 2)
- NPAS2 (neuronal PAS domain protein 2)
- NPEPL1 (aminopeptidase like 1)
- NPRL3 (NPR3 like, GATOR1 complex subunit)
- NRP1 (neuropilin 1)
- NRXN2 (neurexin 2)
- OSBPL7 (oxysterol binding protein like 7)
- P2RY2 (purinergic receptor P2Y2)
- PATJ (PATJ crumbs cell polarity complex component)
- PAX4 (paired box 4)
- PCBD1 (pterin-4 alpha-carbinolamine dehydratase 1)
- PGAM1 (phosphoglycerate mutase 1)
- PHKA1 (phosphorylase kinase regulatory subunit alpha 1)
- PLCE1 (phospholipase C epsilon 1)
- PLXNB2 (plexin B2)
- PPFIBP1 (PPFIB scaffold protein 1)
- PPFIBP2 (PPFIB scaffold protein 2)
- PPIA (peptidylprolyl isomerase A)
- PPIC (peptidylprolyl isomerase C)
- PPP1CA (protein phosphatase 1 catalytic subunit alpha)
- PRDM16 (PR/SET domain 16)
- PRDM2 (PR/SET domain 2)
- PSMB1 (proteasome 20S subunit beta 1)
- PTGDR (prostaglandin D2 receptor)
- PTPN22 (protein tyrosine phosphatase non-receptor type 22)
- PYGL (glycogen phosphorylase L)
- RASGRP2 (RAS guanyl releasing protein 2)
- REEP4 (receptor accessory protein 4)
- RENBP (renin binding protein)
- RPA1 (replication protein A1)
- RREB1 (ras responsive element binding protein 1)
- RTN3 (reticulon 3)
- SEC63 (SEC63 protein translocation regulator)
- STUM (stum, mechanosensory transduction mediator homolog)
- SYNRG (synergin gamma)
- TAF6 (TATA-box binding protein associated factor 6)
- TANC2 (tetratricopeptide repeat, ankyrin repeat and coiled-coil containing 2)
- TBC1D1 (TBC1 domain family member 1)
- TCF12 (transcription factor 12)
- TCF3 (transcription factor 3)
- THAP11 (THAP domain containing 11)
- THAP9 (THAP domain containing 9)
- TM6SF1 (transmembrane 6 superfamily member 1)
- UBR7 (ubiquitin protein ligase E3 component n-recognin 7)
- USP15 (ubiquitin specific peptidase 15)
- WASHC3 (WASH complex subunit 3)
- ZKSCAN4 (zinc finger with KRAB and SCAN domains 4)
- ZNF329 (zinc finger protein 329)
- ZWILCH (zwilch kinetochore protein)

Down-regulated or lower (83):
ABCC3 ABHD5 ABLIM1 AFM AKR1C1 ALDH3A1 AOX1 AP1M2 APBB2 APOC4 AQP1 ARHGAP25 ARID5B ASAH1 ASAP3 ASB4 ASGR2 ATP6V0C ATRX B3GALT1 BABAM2 BCAT1 BDH2 BGN BMP2K
BMP6 BNC2 BRCA2 BTC C1orf159 C6orf62 CALM1 CASP10 CCDC33 CCDC40 CCDC81 CCL5 CD6 CDC42 CENPM CEP135 CGREF1 CIB2 DENR DEPDC1 DEPDC5 DNAH17 DNAJC2 DNAL4 DNASE1L1
EHD1 EHMT1 EIF1AX EIF1B ERAP1 ESRRA ESS2 F11R FDFT1 FKBP1A FMO2 GABRA4 GGA1 GHITM GHRHR GOLPH3L GRTP1 HADHA HADHB HEG1 HNRNPH2 PLEKHH3 PTPRK PUM2 RAB11B
RAB11FIP2 RAB27A SEC61A2 SNTB2 SPX SZRD1 TNFRSF4 ZNF862
